Organism: Homo sapiens
Source: Harmonizome dataset LINCS L1000 CMAP Signatures of Differentially Expressed Genes for Small Molecules
Set type: small molecule perturbation
Association: gene-small molecule associations by differential expression of gene following small molecule perturbation
Measurement: gene expression by L1000 assay

Increased expression (46):
1060P11.3 CCNG2 CSF1R CTSB CXADR CYP26A1 DDX3Y DENND1B EFEMP1 ERBB4 F13A1 FCGBP FST GLUL H1-2 HBP1 HCK HMOX1 HSPA1A JADE2 KLHDC2 LAMP2 LBH MFAP2 N4BP2L1
NEAT1 NUSAP1 PBXIP1 PJA2 PMM2 RAB31 RB1CC1 RNMT RPS4Y1 RTN2 SCGB2A1 SELENOP SERPINB9 SNX7 SOX4 SQSTM1 TAX1BP1 TFPI2 TMEM50A TMSB15A YPEL5

Decreased expression (78):
- ACLY (ATP citrate lyase)
- ALDH18A1 (aldehyde dehydrogenase 18 family member A1)
- ASCL1 (achaete-scute family bHLH transcription factor 1)
- ATP2C1 (ATPase secretory pathway Ca2+ transporting 1)
- BNIP3 (BCL2 interacting protein 3)
- BZW2 (basic leucine zipper and W2 domains 2)
- CA1 (carbonic anhydrase 1)
- CA12 (carbonic anhydrase 12)
- CAV2 (caveolin 2)
- CAVIN1 (caveolae associated protein 1)
- CD36 (CD36 molecule (CD36 blood group))
- CDC6 (cell division cycle 6)
- CPM (carboxypeptidase M)
- DHCR24 (24-dehydrocholesterol reductase)
- EFNB2 (ephrin B2)
- EIF5A (eukaryotic translation initiation factor 5A)
- ENO1 (enolase 1)
- EXOSC8 (exosome component 8)
- FABP5 (fatty acid binding protein 5)
- FABP7 (fatty acid binding protein 7)
- FAM162A (family with sequence similarity 162 member A)
- FAM216A (family with sequence similarity 216 member A)
- G0S2 (G0/G1 switch 2)
- GFOD1 (Gfo/Idh/MocA-like oxidoreductase domain containing 1)
- HBEGF (heparin binding EGF like growth factor)
- HK2 (hexokinase 2)
- IGFBP5 (insulin like growth factor binding protein 5)
- IGHD (immunoglobulin heavy constant delta)
- ITGA6 (integrin subunit alpha 6)
- KLF4 (KLF transcription factor 4)
- KRT1 (keratin 1)
- KRT16 (keratin 16)
- KRT6B (keratin 6B)
- LAPTM4B (lysosomal protein transmembrane 4 beta)
- LY6D (lymphocyte antigen 6 family member D)
- MALL (mal, T cell differentiation protein like)
- MAPK13 (mitogen-activated protein kinase 13)
- MCM3 (minichromosome maintenance complex component 3)
- MMP12 (matrix metallopeptidase 12)
- MRPL12 (mitochondrial ribosomal protein L12)
- MRPL42 (mitochondrial ribosomal protein L42)
- MRTO4 (MRT4 homolog, ribosome maturation factor)
- MYBL2 (MYB proto-oncogene like 2)
- NAA15 (N-alpha-acetyltransferase 15, NatA auxiliary subunit)
- NDUFAF4 (NADH:ubiquinone oxidoreductase complex assembly factor 4)
- NME1 (NME/NM23 nucleoside diphosphate kinase 1)
- NOC3L (NOC3 like DNA replication regulator)
- NOLC1 (nucleolar and coiled-body phosphoprotein 1)
- NOP56 (NOP56 ribonucleoprotein)
- PAICS (phosphoribosylaminoimidazole carboxylase and phosphoribosylaminoimidazolesuccinocarboxamide synthase)
- PCDH9 (protocadherin 9)
- PGM1 (phosphoglucomutase 1)
- PLAGL1 (PLAG1 like zinc finger 1)
- PLBD1 (phospholipase B domain containing 1)
- PNP (purine nucleoside phosphorylase)
- POLG2 (DNA polymerase gamma 2, accessory subunit)
- PON2 (paraoxonase 2)
- PPP1R3C (protein phosphatase 1 regulatory subunit 3C)
- PRDX2 (peroxiredoxin 2)
- PRSS3 (serine protease 3)
- QDPR (quinoid dihydropteridine reductase)
- RANBP1 (RAN binding protein 1)
- RIOX2 (ribosomal oxygenase 2)
- S100A7 (S100 calcium binding protein A7)
- S100P (S100 calcium binding protein P)
- SERPINB5 (serpin family B member 5)
- SLC16A1 (solute carrier family 16 member 1)
- SLC43A3 (solute carrier family 43 member 3)
- SRM (spermidine synthase)
- TFRC (transferrin receptor)
- TGFA (transforming growth factor alpha)
- TM4SF1 (transmembrane 4 L six family member 1)
- TMEM45A (transmembrane protein 45A)
- TMX2 (thioredoxin related transmembrane protein 2)
- TNS1 (tensin 1)
- TOX3 (TOX high mobility group box family member 3)
- TPSAB1 (tryptase alpha/beta 1)
- YARS1 (tyrosyl-tRNA synthetase 1)

Gene set: BRD-A79768653_sirolimus_BT20_24_h_0.04_um
